EPHB2 knockdown 96h MCF7
Homo sapiens, Enrichr library L1000 Kinase and GPCR Perturbations

Set type: genes differentially expressed after knockdown, knockout, mutation or overexpression of the named gene
Resource: https://clue.io/

Up-regulated or higher (300):
EDEM3 STARD8 FASTKD4 PSMD11 NOX3 IFNA8 MLF1 DSCR4 LOC647070 RBMXL2 MGC4859 MAGEA11 SIGLEC8 RPL18 TESK2 PHTF2 CFAP46 BMP6 MAPK8 IGFBP6 DUSP7 LAMP2 FAM224A GTPBP10 SP3P
RFXAP ATG4B MYF5 CANT1 TSNAX MOCOS HSPE1 C1GALT1C1 TRADD SLC25A28 LOC100131298 TLR8 PLA2G2F HEXA-AS1 LPAL2 CRTAM KRT6A SLC4A10 OR2F2 LOC100287387 ZXDB MYO7B BNIP3 CFAP43 TRPC5
TIGD6 NPHP4 WDR48 OR2J2 GABRA4 SPEF1 NEFH NYX ATP8B3 GOT1 MTNR1A RFX2 CYP4F2 CRYBA4 APCS APPL1 DNAAF8 PHF20L1 TADA3 RAB2A L2HGDH ATP11A C22orf46P LOC100130741 TEX12
TNFSF15 NDUFAF4 BPESC1 MROH9 GARNL3 HTR7P1 PCDHGB6 OCM2 AIFM1 POU1F1 FRK TSGA10 FBXL8 CDH12 ZNF423 PCDH11X IQCH MRPS30 OR2W1 HMGCS1 ABHD18 ACSM5 SAV1 ZSCAN12 MAGI2
KLRA1P DHODH FOXA2 SEPHS2 NDUFA13 LIG4 PHKB NOS3 UBE2K BTNL2 DMAC2L GHSR LAMB2 ZNF10 HUS1 DR1 MAT1A TIMM8A KLHL26 PSMD12 ZNF355P YRDC KIAA0586 ACSM1 HR44
H2BC15 DPH5 SNAPC3 ATXN3L CPLX2 GPR85 BAIAP2 CNTNAP3B PREX2 H4C6 AMZ2 CDH9 MRPL58 STAB1 PDE10A AFDN-DT EPS8L2 LOC100130354 ABCB11 PATJ MAPK9 LINC00115 TM4SF4 RGS7 KAZN
ADGB ZNF471 ZNF292 NPHS1 COLEC10 LOC100287483 GCM2 TMOD2 RAP2A SPAG6 CATR1 CCDC144A ACKR4 GUCY1B2 RNF220 LOC57399 DDIT4 TAS2R1 PBOV1 NGRN SLC25A30 HMGB3P1 LOC1720 CDYL PIK3C2A
HSD3B2 TNKS KRT12 CCR9 INTS13 NPDC1 RXFP3 HEATR6 SRCAP UBTD1 GK AP4E1 LOC100505960 FN3K ADAM3A RNF32 OR7C1 ORC5 IL18BP RAB4B VHL GK3 KLHL21 RORB E2F8
ZC3H15 SLC4A5 PPEF2 B3GALT4 MLNR MTMR7 CDX1 SERPINA4 CYP4F11 SLC25A42 TARS1 DMC1 DRC3 EPCIP RPS6KB2 ZNF276 EIF3A CYP46A1 SLC5A12 UTP11 GPATCH4 APOC4 SMAD6 PUS7L PITPNB
PAPOLB DRD3 C5AR2 ANKRD36BP2 MAGEB4 XPNPEP2 BAIAP3 ZNF552 PARG CYP11B2 ZMAT5 PAH TNP2 HES2 SPAM1 RNFT1 LAMA1 LCOR MCF2L-AS1 PRMT3 CHPF2 GPR135 CTAGE1 STAB2 DIAPH2-AS1
ZNF174 FAM135A H4C13 NPHP1 PURG TLX2 TUBGCP3 IFNA14 NEDD8 GNGT1 ASNS NPVF STX6 ELOA2 OR7A10 SLC10A1 CLUHP3 EPB41L5 AATF MGC13053 LDHAL6B ABHD6 PPIAL4A ALPK1 FSTL4
GNRHR SIGLEC5 OR51E2 NFS1 MAL GRID2 SLC2A11 TRPC3 OGA KCNA4 PTH2R MYO7A RPL13 PPP2R1B MAGEC3 SLC15A1 DNASE1L3 ZNF391 CNOT9 TAS2R9 SPRR1B RIOK2 STAM2 PLA2R1 ZNF839

Down-regulated or lower (300):
KIAA0408, ARVCF, TNFRSF13B, IL17B, ILK, RABL6, ANP32CP, ITSN2, HR, KIF5A, VWA7, HNF1A, SETD2, TSHR, PPM1G, E2F1, ADGRA2, PRKACG, ZNF442, S100A13, IL33, MRM1, HOXB5, MUL1, CARM1,
SF3B3, ARR3, NUP188, MTRF1L, CLTCL1, AHSG, FN3KRP, INKA2, MBD3, SMG6, FAM174C, B4GALT7, RBL1, TMEM143, RAB3GAP2, ECSIT, TBX21, GRIA4, YY1AP1, TRAPPC12, TAOK3, ASH2L, SYT12, CLPS, TSPOAP1,
CD28, KCNJ14, DNAH2, RUVBL1, C14ORF56, TMEM97, SOX12, GNA11, DNPEP, GJD2, KCNIP2, CCDC87, NCKAP1L, H2AX, PCDHA5, TREML2, POMZP3, PBX2, PCDH8, POLR1F, DCAF7, MUC8, NPIPB3, TMEM109, SLC16A2,
TMEM115, BCL9, RRP1B, ACRV1, KIF15, HMMR, ZNF473, PEX6, ZFR2, MPP2, FSTL3, FBL, ALOX12, MYO15A, SLC38A3, BRD7P3, CLEC11A, GFRA4, ZFAND3, HNF4A, PPP4R4, ARFGAP2, LENEP, LGALS14, LINC02249,
FGF3, FYCO1, SAMD4A, ZNF3, ELK4, DCLK2, SUCLG2, PTPN9, TAS2R14, RRM1, TATDN2, ASMT, FKBP6, TLE6, OBP2A, ADAM15, DCC, BEAN1, EMCN, MET, TAF1A, SIK2, SENP6, SEMA4G, TYRO3,
HCG9, PRDM16, YTHDC1, SCAND2P, GABARAP, PDIA6, ITGAL, RTF2, SLC43A3, LMAN2L, BMP8A, TRIM21, DRC4, C2orf68, TTTY14, PHF7, CLIC1, ADAMTSL4, DVL2, KRT38, CLTB, CAT, IFNA17, ACOT8, PVR,
HTR1D, RCVRN, RAB5B, AGRP, GPD2, CABIN1, MUC3B, CASR, ESF1, RAC2, KBTBD4, NEDD4, YWHAZ, INPP5B, MIF, C2orf72, KRT24, APH1A, NSL1, TGM2, SNAPC5, GDAP1L1, NOP16, MAP7D3, OGFOD3,
CEP250, CDK11A, HERC4, SNAPC4, TFDP3, ARMCX6, NEUROD6, IFNA7, NAG18, TAS2R16, MAP6D1, RAD51, CALM2, ASH1L, ADAM22, WDR77, ANK2, IQSEC3, HNRNPA3P1, ZNF507, OPN3, SLC28A3, TUFT1, IFNA6, ADRA1A,
CPS1-IT1, CDK5RAP1, LRP3, SORBS3, ASIC1, CCNA2, ZNF510, TRPM8, CHRNA3, NCAPH, TSPY1, NUP107, CCDC134, LMNB1, OAT, TNP1, DHRS3, OR1F1, ZNF484, CAPN7, TEX28, KCNE5, EPX, UBE3B, PHF24,
CARD8, SHOX2, RANBP3, RC3H2, GPR31, ABCC9, PRPH2, FASLG, TRAF3IP3, ALMS1, DPF1, TCOF1, MYH9, PCNA, RNPEPL1, VPS16, ZNF654, NOS1, CPOX, CSF2, PDK3, TMED3, POLG, TBC1D10B, GOLGA2P5,
CSF1, DAGLA, CLTA, HEMK2, TCF7, MCM3, CROT, SLC16A3, MCM2, RPA1, GLE1, IL22, ATP2C1, SRR, TNR, RBM12, ZBTB5, KANK1, LINC00574, EPM2A, SUCLG1, CEACAM3, KRT76, PLAGL2, RPIA,
SIGLEC6, GFRA3, FADS3, DLK2, PCBP1, HTR1A, ITGB6, CDX4, NSD2, AKAP11, PRAMEF12, UBXN1, MTPAP, MIS12, PFKFB2, MAD2L1BP, S100G, PVT1, NUP85, SLC12A4, TBX6, TRIB2, GTF3C2, PCYOX1, OLFML2A
